Set: CPC004 PC3 24H-BRD-A75409952 (wortmannin)-10.0
Species: Homo sapiens
Database: Enrichr library LINCS L1000 Chem Pert
Set type: genes differentially expressed after treatment with a drug or compound
Resource: https://clue.io/

Up-regulated or higher (136):
ABCA6, ACO2, ACTL7A, ADA, AFF1, AKAP13, ALDH1L1, ALDH7A1, ALG12, ALOX5AP, AMHR2, ANK1, AP1S1, APEH, APOBR, APOE, ARHGEF10, ARID1A, ASCL3, ASMT, ASPN, ATF2, ATN1, ATP2B3, ATXN2L,
BCL7C, BMAL1, CA3, CA4, CACNB2, CAPG, CAPN10, CASP10, CAV2, CAV3, CCNA2, CCND2, CEP68, CHAC1, CLIP1, CLN5, CLU, CNPPD1, COX7A2, CRH, CRIM1, CRYZ, CTAGE11P, CTNNAL1, CTSL,
CYP2A7P1, DBI, DDR2, DDX4, DENR, DKK3, DLGAP2, DMPK, DMRT1, DPF2, DST, DUSP22, ECHDC2, EI24, ELP4, ENDOU, ENSA, ENTREP3, ETF1, ETV2, FBXO11, FERMT2, FSCN1, FUBP1, GAR1,
GCLC, GJD2, GNAI2, GNAO1, GOSR1, GRIK1, GRIN1, GULP1, H2BC8, H3C3, HFE, HIC2, HRH1, HUNK, HUS1, IDUA, IFT81, IGHM, INTS9, IPO7, ITPR1, JAG2, KCNJ16, KCNK5, KCNN4,
KDR, KLF9, KLHL9, L1CAM, LEPR, MFNG, MIA2, MISP, MLEC, MPZL1, MYCBP2, NFKBIB, NOP14-AS1, NPHP4, NSUN5, P4HA2, PLPBP, POP4, PPFIBP1, PPP1CA, PPP2R5D, PRR14, PSMB5, PWP1, RAD50,
RAE1, RELB, S100A13, SMARCA4, SRSF11, TAF1A, TAX1BP1, TCP11L1, TJAP1, TRPM3, ULK2

Down-regulated or lower (120):
AAK1, ACOT13, ACTB, ACTR5, ADAM5, ADCY2, ADRB2, ADSS2, ALAD, ALOX12, ALOX12B, AMH, ANKRD36BP2, ANXA5, APAF1, APC2, APOC4, APP, ARL1, ASB1, ASNS, ATP6V1D, BAD, BCAR3, BOP1,
BTN3A1, C2CD2, CACFD1, CAPRIN2, CCND2, CD47, CD84, CD86, CDC16, CDH18, CDK10, CDKL5, CDYL, CELSR3, CES3, CFLAR, CHAT, CIAO3, CIRBP, CLDN9, CNIH1, CNTLN, COA1, COASY, COL5A1,
CYP2D6, DAXX, DCAKD, DEGS1, DHRS11, DLX4, DUSP3, ECEL1, EDF1, EGFR, ELMO1, ESS2, FERMT2, FGF18, FGFR2, FKBP15, FOLH1, FRAT1, FRAT2, FUBP1, FXYD3, GABRG2, GFI1B, GMIP, GNAS,
GNB3, GPLD1, GPX7, GRID2, GRK3, GRN, GTF2A1, GTF2H4, GTPBP4, GUCA2B, GUCY1A2, H2AZ2, H2BC5, HAMP, HMGCS1, HROB, ICMT, KIFBP, LAGE3, LSR, MYL9, NENF, NTRK2, OXCT1, PRKACA,
PSME2, PTGS1, PTPRC, PUM2, PVRIG, REX1BD, RNMT, RPN1, RRP12, SACK1E, STAT5B, STK25, TENT4A, TFDP1, TIMM17B, TOR1A, TXNL4B, UBE3B, WASF3, ZC2HC1C
